Gene set: BI-78D3
Species: Homo sapiens
Database: Enrichr library LINCS L1000 Chem Pert Consensus Sigs
Set type: genes differentially expressed after treatment with a drug or compound
Resource: https://maayanlab.cloud/sigcom-lincs/#/Download

Up-regulated or higher (248):
ABCB1, ABCC3, ABCG2, ABHD3, ADAMTS1, ADORA2B, ADORA3, ADSL, AKAP12, AKAP9, AKR1B10, ALDH1A2, ANXA5, AOC1, AP1S1, AP1S2, APOC2, AQP8, AR, ATF3, ATG4A, ATP5MG, ATP6V1D, BAG2, BAG3,
BATF3, BPGM, BRD2, C1QA, CAST, CCDC68, CCL13, CCL18, CD14, CD163, CD200, CDC42, CDH2, CDO1, CEACAM7, CFHR4, CHL1, CHN1, CHORDC1, CLCA4, CLTB, COG5, COMMD10, COPS3, COPS7A,
CRNN, CROT, CSRP1, CXCL8, DIRAS3, DLD, DNAJA1, DNAJB1, DNAJC2, DNAJC6, DNAJC7, DUSP14, DUSP2, DUSP5, EFNA5, EMP1, EMX2, ENO2, EPHX1, EPS8, F12, F13A1, FABP1, FBXL14, FCER1G,
FCGBP, FCGR2A, FCGR2B, FCGR2C, FIS1, FOSB, FOSL1, FUCA1, GADD45B, GC, GCLM, GOLT1B, GPATCH8, GPN1, GPRC5A, GRB2, GULP1, HCK, HLA-DMA, HLA-DQA1, HMOX1, HOXB2, HOXB6, HOXB7, HPGD,
HS3ST2, HSPA12A, HSPA1A, HSPA6, HSPA8, HSPH1, IER5, IFI27, IFRD1, IPO13, ITGAM, JUNB, KANSL2, KCNJ2, KCTD12, KIAA0753, KLF4, KLK6, KRAS, KRT13, KRT19, KRT6A, LMO4, LY6D, LYRM4,
MAFB, MAGEA1, MAGEA12, MAGEA3, MAGEA6, MAGI2, MAL, MAOA, MAOB, MAPK13, ME1, MEF2C, MKNK1, MLF1, MLLT11, MRPL22, MRPL48, MRPS16, MRPS35, MS4A12, MS4A4A, MS4A6A, MUC5B, NAV3, NDP,
NDUFA9, NECAP1, NPTX2, NR0B1, NRCAM, NRN1, NUP85, ORC5, PCDH9, PCK1, PCOLCE2, PFN2, PHLDA2, PI3, PIR, PLAT, PLBD1, PLOD2, PLXNA2, PNP, POLE2, POLR1C, PON2, POP7, POPDC3,
PPFIBP1, PPP1R15A, PRL, PSMA3, PSMB4, PTGER4, PTPRO, QPCT, RAB7A, RAD23B, RADX, RBM28, RELN, RGS2, RHCG, RHOB, RNASE1, RRM2, S100A7, S100A8, S100A9, S100P, SATB2, SDF2L1, SDHAF3,
SELENOP, SELENOT, SEM1, SERPINB1, SERPINH1, SFXN1, SLC26A3, SLC38A6, SLC47A1, SMAD1, SMAGP, SNCAIP, SNX11, SPINK1, SPINK5, SPP1, SRGN, SRPX2, STEAP1, STMN2, TBCB, TDO2, TES, TEX10, TFAM,
TFRC, TIMM22, TLR4, TMEM14A, TMEM176A, TMEM176B, TMOD1, TPST2, TSPAN5, TSPAN7, TWIST1, TXNL1, TXNL4B, UCHL1, UFD1, UQCRC2, VSIG4, YRDC, ZFP36, ZG16, ZNF410, ZNHIT1, ZWINT

Down-regulated or lower (244):
ACKR3, ADA2, ADAM10, ADAM9, ADD3, AGT, ALCAM, ALDH2, ALOX5, AMPD3, ANOS1, ANXA3, AP3D1, APBB2, APLP2, APOD, AQP3, AREG, ARL6IP1, ARMCX2, ASPM, ATP2A3, ATP8B1, ATP9A, AUTS2,
AZGP1, BCL11B, BIRC3, CA2, CAB39, CALML5, CASP10, CCNB2, CCNF, CDC20, CDH1, CHD9, CHKA, CHMP4A, CHRDL1, CIT, CLDN3, CLIC4, COMP, COQ8A, CPA3, CPE, CRISPLD2, CSGALNACT1, CTSV,
CX3CL1, CXCL1, CYBA, CYFIP2, CYTIP, DAPK1, DEPTOR, DESI2, DGKA, DHCR24, DHCR7, DIAPH2, DIPK1A, DIXDC1, DKK3, DNAJA3, DNMT3B, DPP4, EIF5A, ELN, EPCAM, EPHA3, ERLIN2, ETS2, F3,
FARP1, FASN, FBLN1, FBLN2, FBLN5, FBN1, FDFT1, FGFR3, FHL1, FLNA, FLNB, FOXN3, FSTL1, FTO, FZD5, G0S2, G3BP2, GABRP, GALNT2, GAS1, GGPS1, GLG1, GM2A, GMDS, GPSM2,
GPX4, GREM1, GRP, HECA, HMG20B, HOOK2, HSD17B6, HSPA13, IFITM1, IFRD2, IGFBP5, IKZF1, IL7R, INAVA, INHBA, INSIG1, IRS2, ITGA6, JCHAIN, KAZN, KIF14, KLK2, KLK3, LAMP1, LGALS3BP,
LIN28A, LITAF, LSS, LUM, LYZ, MACF1, MAGED1, MAP7, MFAP4, MFGE8, MFSD12, MGLL, MMP3, MMP7, MSMB, MXRA7, MYBL1, MYO1D, NANS, NAV2, NDC80, NLRP2, NMU, NPY, NTS,
NUCLEOLIN, OSBPL8, OXTR, P4HB, PGGHG, PHACTR2, PHF10, PIK3R1, PIKFYVE, PLA2G7, PLAC8, PLEKHB1, PLK1, PPM1H, PPP2R5C, PPP3CA, PROM1, PSIP1, PTGIS, PXDC1, PYGB, RAB13, RAMP3, RAPGEF5, RASGRP1,
RBL2, RBPMS, RECK, RET, RGS1, RPS6KA1, RPS6KA2, RRBP1, SCD, SCGB1A1, SCUBE2, SDC4, SDF4, SEL1L, SELENOW, SERPINA1, SERPINA3, SFRP1, SGSM2, SH3BGRL, SH3YL1, SIRPA, SIRT3, SLAMF7, SLC15A2,
SLC22A4, SLC6A14, SLCO4A1, SOD2, SORD, SORL1, SOX9, SPARC, SPINT2, SPOCK1, SPOCK2, SPTBN1, SQLE, ST6GALNAC5, TACSTD2, TARP, TBC1D16, TCEA1, TCF7L1, TFF1, THBS4, TLE5, TM7SF2, TMEM123, TMEM158,
TMEM63A, TMT1A, TNFAIP6, TNS3, TRPM4, TSPAN13, TUBA1A, TXNIP, USP11, VAT1, VPS13C, WASHC4, WDTC1, WFDC1, ZCCHC14, ZCCHC24, ZDHHC11, ZMIZ1, ZNF91
